Organism: Homo sapiens
Source: Harmonizome dataset Tahoe Therapeutics Tahoe 100M Perturbation Atlas
Set type: drug perturbation
Association: gene-drug perturbation associations by differential expression of gene following drug perturbation
Measurement: gene expression by RNA-seq

Increased expression (100):
- PTMA (prothymosin alpha)
- HSP90AA1 (heat shock protein 90 alpha family class A member 1)
- TPM3 (tropomyosin 3)
- AP2B1 (adaptor related protein complex 2 subunit beta 1)
- CAVIN1 (caveolae associated protein 1)
- TPD52 (tumor protein D52)
- PLOD2 (procollagen-lysine,2-oxoglutarate 5-dioxygenase 2)
- HSP90B1 (heat shock protein 90 beta family member 1)
- USP3 (ubiquitin specific peptidase 3)
- SYNCRIP (synaptotagmin binding cytoplasmic RNA interacting protein)
- SRGN (serglycin)
- BCLAF1 (BCL2 associated transcription factor 1)
- NPM1 (nucleophosmin 1)
- TM4SF1 (transmembrane 4 L six family member 1)
- FMNL2 (formin like 2)
- NAMPT (nicotinamide phosphoribosyltransferase)
- PPP2R2A (protein phosphatase 2 regulatory subunit Balpha)
- MLLT10 (MLLT10 histone lysine methyltransferase DOT1L cofactor)
- CCT5 (chaperonin containing TCP1 subunit 5)
- TOP2A (DNA topoisomerase II alpha)
- RTN4 (reticulon 4)
- LMNA (lamin A/C)
- STC1 (stanniocalcin 1)
- ANXA2 (annexin A2)
- B2M (beta-2-microglobulin)
- CFLAR (CASP8 and FADD like apoptosis regulator)
- PAWR (pro-apoptotic WT1 regulator)
- PPP3CA (protein phosphatase 3 catalytic subunit alpha)
- CFDP1 (chromatin remodeling protein CFDP1)
- NAP1L1 (nucleosome assembly protein 1 like 1)
- SF3B2 (splicing factor 3b subunit 2)
- RPS12 (ribosomal protein S12)
- DNAJC1 (DnaJ heat shock protein family (Hsp40) member C1)
- SLC38A1 (solute carrier family 38 member 1)
- RNF145 (ring finger protein 145)
- TAF1D (TATA-box binding protein associated factor, RNA polymerase I subunit D)
- KTN1 (kinectin 1)
- WDR43 (WD repeat domain 43)
- ZNF292 (zinc finger protein 292)
- ERRFI1 (ERBB receptor feedback inhibitor 1)
- NCEH1 (neutral cholesterol ester hydrolase 1)
- LAPTM4A (lysosomal protein transmembrane 4 alpha)
- NCKAP1 (NCK associated protein 1)
- WBP11 (WW domain binding protein 11)
- RPS2 (ribosomal protein S2)
- SEPTIN7 (septin 7)
- UBR5 (ubiquitin protein ligase E3 component n-recognin 5)
- FAM168A (family with sequence similarity 168 member A)
- SLC25A37 (solute carrier family 25 member 37)
- MYH9 (myosin heavy chain 9)
- UGCG (UDP-glucose ceramide glucosyltransferase)
- VGLL4 (vestigial like family member 4)
- RPL3 (ribosomal protein L3)
- CYRIB (CYFIP related Rac1 interactor B)
- RPS7 (ribosomal protein S7)
- CCNL1 (cyclin L1)
- ELF2 (E74 like ETS transcription factor 2)
- NUCKS1 (nuclear casein kinase and cyclin dependent kinase substrate 1)
- UBE2D3 (ubiquitin conjugating enzyme E2 D3)
- ENO1 (enolase 1)
- CSDE1 (cold shock domain containing E1)
- GPRC5A (G protein-coupled receptor class C group 5 member A)
- MACF1 (microtubule actin crosslinking factor 1)
- STAM (signal transducing adaptor molecule)
- FDPS (farnesyl diphosphate synthase)
- CHN1 (chimerin 1)
- HYCC2 (hyccin PI4KA lipid kinase complex subunit 2)
- RPL4 (ribosomal protein L4)
- YBX3 (Y-box binding protein 3)
- KLF6 (KLF transcription factor 6)
- ANXA1 (annexin A1)
- MSMO1 (methylsterol monooxygenase 1)
- TNRC6A (trinucleotide repeat containing adaptor 6A)
- ABI1 (abl interactor 1)
- STMN1 (stathmin 1)
- RPL6 (ribosomal protein L6)
- EIF4A3 (eukaryotic translation initiation factor 4A3)
- CAPZA2 (capping actin protein of muscle Z-line subunit alpha 2)
- EEF1A1 (eukaryotic translation elongation factor 1 alpha 1)
- MAP3K5 (mitogen-activated protein kinase kinase kinase 5)
- AGFG1 (ArfGAP with FG repeats 1)
- RPS3 (ribosomal protein S3)
- ACTR2 (actin related protein 2)
- CAMTA1 (calmodulin binding transcription activator 1)
- PSMA7 (proteasome 20S subunit alpha 7)
- BIRC2 (baculoviral IAP repeat containing 2)
- ZFR (zinc finger RNA binding protein)
- H1-4 (H1.4 linker histone, cluster member)
- TCEA1 (transcription elongation factor A1)
- NDUFV2 (NADH:ubiquinone oxidoreductase core subunit V2)
- COXFA4L3 (cytochrome c oxidase associated subunit FA4L3)
- CCNY (cyclin Y)
- IQGAP1 (IQ motif containing GTPase activating protein 1)
- LYPLA1 (lysophospholipase 1)
- SNX14 (sorting nexin 14)
- GOLT1B (golgi transport 1B)
- HADHA (hydroxyacyl-CoA dehydrogenase trifunctional multienzyme complex subunit alpha)
- BNIP3L (BCL2 interacting protein 3 like)
- KMT2E (lysine methyltransferase 2E (inactive))
- TFAM (transcription factor A, mitochondrial)

Decreased expression (100):
PM20D1, TMSB10, THSD4, ROBO2, TXNRD1, GAPDH, GRAMD1B, ARIH1, EGR1, DOCK4, HDAC9, KYNU, OSMR, SMOC1, RPL35A, POTEF, LDHA, PABPC1, LOC102724023, PITPNC1, ASH1L, SVIL, NFAT5, AGO2, ABL2,
RAB7A, VPS13B, CYP1B1, ERO1A, RBM39, SLC7A11, PTP4A1, PDE4D, IGFBP3, POLR2A, MAP3K20, CXCL8, PDLIM5, RAB10, NTN4, MKLN1, LOC112694756, EIF1, DST, HNRNPC, SPIDR, MCL1, MTHFD2L, GLS2, ANKHD1,
RPL31, CNOT1, BICC1, MORF4L2, BICD1, USP36, NABP1, ZSWIM6, MED13, WAC, COPA, USP34, MT2A, TOP1, PSEN1, GPATCH2L, HIVEP2, SEMA3C, XRCC5, PPP1R10, TPM4, MAML3, LARP4B, JMJD1C, HLA-B,
SQSTM1, DENND4A, PHLDA1, GLIS3, MT1X, INO80, IGF1R, EDIL3, EIF4A2, ZNF804A, TMEM87A, NF1, FTH1, MYOF, SYNE2, PKM, SHANK2, HNRNPA2B1, HDLBP, TRAPPC9, ANKRD11, RAB31, SFPQ, RPTOR, PFN1

Gene list: Fostamatinib (disodium hexahydrate)_NCI-H2030
Fostamatinib (disodium hexahydrate) perturbation in NCI-H2030 cell line (Tahoe Therapeutics)
